Organism: Homo sapiens
Source: Enrichr library HDSigDB Human 2021
Set type: gene signatures collected for Huntington's disease research
Resource: https://www.hdinhd.org/

Genes (1838):
NGLY1, ATXN3, GALK2, ULBP1, PGBD1, BUB3, GNE, RPA2, SAMHD1, METTL5, PSMD11, RGS1, ZNF518B, TCP1, RAB33B, H4C2, TMED7, ATP1B2, RCC1, SF3B1, LYRM7, UIMC1, ADPRM, PGM2L1, SCYL3,
MAP3K9, MORF4L1, ARFGEF1, UBL3, CYLD, P4HA1, RBBP5, PRPF6, GABPA, CYP2U1, WWP1, LYSMD2, MIB1, CXCR4, CEP85L, JAKMIP3, KLHL32, SYNM, SPIN4, RGS10, MINDY3, UBE2H, CUL5, MRPS6, COQ10B,
COX7B, ZBTB44, KLHL28, ACSL4, YIPF5, CD47, KBTBD11, HCFC2, IFRD1, AMY2A, TVP23C, NUFIP2, COXFA4, BET1, MRPL51, CPT1C, SMG1, ARIH1, NKRF, RAP2C, ATXN1, SNAP23, HNRNPH3, CELF1, SERP1,
SNIP1, UBE2V2, SFRP1, ZFP36L1, HDAC2, SH3BGRL2, PPP4R2, SERBP1, TRIM38, CNST, TRIM13, PCBP2, ISCA1, SYT3, EIF4EBP2, BRWD1, RBX1, TLE4, PHIP, ZNF800, SLTM, MAP3K2, OXSR1, RMI1, SH3YL1,
FARSB, EPB41, GOLPH3, TMEM14EP, YPEL2, PRKD3, WDR37, CDC42SE2, HSF2, BRD2, ANAPC13, CCAR2, SAP18, DTX1, TNFRSF10A, TMEM123, PHF3, HYLS1, ZNF354A, PSMA6, METTL14, ALPP, RSBN1, COMMD3-BMI1, BPGM,
RBM4, PDHX, CDV3, CEP350, H4C11, KCNS1, TBC1D15, GLOD4, HTATSF1, PTCD2, ELMO2, ATG5, GPR132, H4C12, BCL10, NARS2, H4C4, PRRC1, YRDC, IRF4, TNIK, TBPL1, CCDC190, FOXO1, HEXIM1,
DDX18, TMEM106B, NDFIP1, KIR3DP1, MBP, DUSP12, SRPK2, AFTPH, RIOX1, CYP4F22, FANCE, TUBE1, PPP1CB, CDR2, ABRAXAS1, H2AC18, RTCA, SP140L, LMBRD1, NUDCD2, KRT10, CAND1, TMEM154, ABCB1, AMY2B,
DPYD, PTCH1, RBL2, GIN1, ETF1, RPIA, MKLN1, PDE4D, TNPO1, SEPTIN2, LCN12, IFNAR2, INTS2, DENND10, GTF2A1, PIK3AP1, FAM217B, EIF1AY, NUDT21, OTUD4, TEAD3, UQCRC2, PPID, ITCH, MACF1,
ZDHHC11B, PICALM, PPP2R5D, RASSF2, SPTAN1, FUT8, WNT2B, TMEM70, PDE3B, ZC3H8, KLF12, POLR2J2, ZRANB1, PIGH, DACT3, TAF7, MAP3K8, HIKESHI, ELF2, TRPS1, SKAP1, PSMC5, MYADM, RBM25, MARK2,
KIR2DS3, WDSUB1, NDE1, NKX3-1, GPR160, LRIG2, TSPAN3, PHTF2, FYTTD1, NCK2, ACVR1, MAP1LC3B, ANXA11, CXCL6, MAP3K7, FAM131A, GIMAP1, RADX, UPF2, RAB2B, VAV3, MFHAS1, MSMO1, DUSP14, RSBN1L,
GRPEL2, OPTN, TSPYL6, ERRFI1, HSP90AA1, TNRC6B, IVNS1ABP, TRIM44, KDM3B, RRN3, ZNF287, CERK, IGSF9B, ZNF106, LRRC1, PRIMPOL, SAP30, CHD9, ABT1, FRMD8P1, SLC25A36, SP140, HBB, DLD, UBE4A,
PSIP1, MRTFB, AMFR, VNN1, SNRPD3, MICU2, SSR3, VAMP2, NFE2L2, LRG1, TRMT10A, NOL7, CYP1A1, HDHD2, PMEPA1, ZNHIT3, DYNLT3, UBE2NL, ZSWIM1, POLR2J, SLC9A6, EREG, KPNA3, LRRC37A2, UBR7,
PID1, SHMT1, SNX1, GGNBP2, ACSL1, CUL3, CDCA7L, GPHRB, GOLM2, PIK3CG, MIMS2, ULBP3, GTPBP4, GAR1, FKBP3, MAK16, BIRC3, HEBP2, PTP4A1, HMGCS1, TUBD1, TASOR, UBE2D2, TMX1, FBXL3,
ARL6IP5, RDH11, TIPE1, TOPORS, TRIM23, TMEM14B, NIPBL, ANKDD1A, SSTR3, FKBP1A, DYRK3, SCYL2, BMPR2, METTL18, CSPG4, GOPC, ENOPH1, TSPAN7, INSIG1, H4C14, FOXO3, DOCK3, SFXN1, LACTB2, KIR3DL3,
RBL1, PKN2, STX12, ROCK1, CCT3, RPL27A, KLHL24, ARL6IP4, RAB11FIP1, C2CD5, TRA2A, SLK, GMCL1, USP47, VEZF1, PPP2R5C, NBR1, SGCE, PPWD1, UBR5, LTBP2, CNN2, ZNF22, DCP2, RANBP3,
PHF20, FYN, EIF2AK4, BIRC6, RPF1, CWC27, UBQLN2, ENTPD2, NEDD1, NOA1, MSN, ARID2, SAMSN1, EIF2S1, DCUN1D1, EXOSC3, H4C13, CNOT8, ZC3HAV1, KMT2C, SNAI1, ACAP2, H4C5, LSM1, INSIG2,
PROSER2, APOLD1, ZNF777, MTPN, ZNF786, MSL3, SP1, RNF38, DYNLL2, CAMSAP2, NR3C2, GPRIN3, FAF1, MRPS31, ANKFY1, COA5, PDE5A, MFN1, CHSY1, SNW1, OPRD1, SNX20, PRIM1, TRMT10C, IPMK,
PGBD2, ECI2, YWHAQ, IL7R, MAP3K5, CHMP2B, H4C8, G3BP2, PYHIN1, IL1RAP, H3-3A, PCMT1, IMMT, SIKE1, NIPA1, TRNT1, STK26, GALR2, RAB28, TSEN15, RRAGA, PRPF18, SLC25A20, ZNF644, HSPA2,
SIAH3, H2AC19, ZFX, CXCL5, EIF2AK2, RNF157, LYPLA1, TARS3, MARCHF3, YWHAB, ATP1A1, SLC5A11, THAP1, TTC27, EPM2A, GPR65, LDLR, ARL6IP1, HBD, FBXO33, SREBF2, RBM34, SYTL2, KIAA1958, DISP1,
MBNL2, MXD1, ELAC1, ENPP4, YEATS4, RBM15, ZNF277, NYAP1, UGGT1, TSPAN31, PPP1R2B, TEX30, MCEE, TRMT44, SON, MSH6, MTSS1, FBXO7, LONRF3, JMJD1C, FADS2, ATMIN, IGIP, PIAS1, MOCS2,
BRSK2, PTMA, MYO1B, GMCL2, S1PR1, RHOA, GDI2, MTDH, SEMA4D, RAD21, CD82, BANK1, FRMD6, MTFMT, MRPL1, SERPINE2, NOMO1, SATB2, SNX16, AZI2, SRSF6, ATP5PD, EAF2, PPM1A, EIF1AX,
CCDC120, NBEA, PURB, PRUNE1, SLC25A46, PBLD, BLOC1S4, HK1, IL4R, RAB30, VCAM1, ETFRF1, GORAB, ILF3, MSTO1, MCUB, CD44, NETO2, ITPR1, DEGS1, MARCKSL1, ALDH9A1, UBE2B, BAZ1A, ZBTB21,
KIR2DL4, LZTFL1, MEF2D, RAB22A, CD320, MPZL2, NMT2, CXCL3, TSPAN15, PMS2, PERP, MXRA7, INTS8, ZBTB20, TMEM245, SLC38A2, VAMP7, MTMR6, LMOD3, TRA2B, CCNG1, CTSO, HOPX, HSDL2, FLNB,
KIR2DL5B, VASP, ASCC1, SERPINB9, FBXO3, TSPAN2, ELF1, RNF170, MED4, H3-5, RHPN2P1, AASDH, PPM1B, KIZ, ZNF518A, HPCAL4, ARL6IP6, IL24, SLAIN1, CNOT7, OGT, AKR1C1, DOCK10, ARL5A, ACTR3,
AUTS2, RNF145, METTL2B, CTNNAL1, HNRNPA2B1, ARHGAP12, DR1, RABGEF1, ATP6AP2, LRBA, MAGEE2, RBM48, IL6ST, TMEM200A, BICRAL, TMEM14DP, ARIH2, PEX6, SVIL, KDM3A, TUBGCP3, KIR2DP1, SETD6, AMOT, ZNF24,
FBXO32, LEF1, TRIT1, JPT1, DDX49, KIR2DL1, SFPQ, H2AC20, KIR2DS1, GIPC1, POU4F1, CDC50A, PFKFB3, PTK2B, SLC16A13, SMAD4, SLC5A3, ARHGAP21, KYAT3, MED13L, ZNF641, PSMD6, FAM241A, GCN1, POLR2D,
PTEN, GAS1, ULK2, RIMS4, PPP3R1, HIF1A, BRD4, H2BC11, ZMYND11, PLIN3, CCDC71, KIR3DL1, DDX50, IPO7, EIF1B, CCNC, SP4, NCKAP1, WIPF2, RAB2A, SNURF, THAP2, INTS10, AKR1C3, RBM47,
RAB3C, ABHD17B, NOMO3, PLEKHA1, NR3C1, OCIAD2, BAMBI, PCGF5, EPC1, LIN54, POLR2M, FNTA, NT5C2, MFSD11, PPP6C, HEY1, WDR47, FOXN2, THUMPD1, TKTL1, ORAI1, CDKN2AIP, TUSC2, CHRNB2, FLI1,
H3C13, KIR2DS4, SLC25A52, RUNX1, DUSP8, ZNF286B, SCD, RAP1BL, CCDC28A, SUB1, RAP1A, STMN1, CCDC25, KBTBD7, NDUFB9, KIR2DL3, PIGX, NOL9, PFDN5, HIVEP1, PLLP, LRRC37A3, SUCLG2, TXNDC9, GNPDA2,
XPO1, DDX3X, PMPCB, SMIM14, PNPT1, ARMC1, SPON2, PCYOX1, STK38L, ARRDC3, ORC3, REV1, ZNF281, GNA13, SPART, FIGNL1, OTUD6A, ETS1, CASP8AP2, ZBTB16, ACAT2, RNF122, PRKCI, ZDHHC2, VCF1,
GPKOW, USP14, EVI2A, PATJ, YPEL5, SQLE, DCLRE1A, COMMD10, C1GALT1, USP34, SLC35D4, EBF1, FNDC3A, SH2D1B, BNIP2, TAL2, GNPNAT1, ADIPOR2, PTGER4, ADD3, SLC2A3, KLRD1, BLOC1S5, TOP1, P2RY10,
DEXI, ASNSD1, SEL1L3, PPHLN1, GPHRA, SRXN1, TSPYL1, PPP4R4, PRICKLE1, AXIN2, STRAP, PPP1R2, SLC39A10, DUSP1, SLC36A4, EEF1AKMT2, KLF9, TSHZ3, EML4, VDAC2, COIL, CHD1, POLR2C, ANKHD1-EIF4EBP3, ZNF451,
JAZF1, NUP160, HMBOX1, POLR2B, TIPARP, DDX46, GSPT1, CLCN3, TIPRL, TIMM17A, DNAAF2, FRG1, GPX3, CREB1, GTPBP8, ZYG11B, WDR26, H2BC5, SIRT5, RPS6KB1, RIOK3, YES1, MORC3, NOL11, GNAI3,
RFTN1, MCMBP, HRK, AGO2, YIPF4, PALLD, RHPN2, VPS36, SP3, TBL1XR1, AGPAT5, AMMECR1L, DNAJC14, ZXDA, DDIT4, RBM33, COMMD2, UTP23, MAMLD1, SNAPC1, TNFRSF10C, CDC5L, TC2N, ZNF652, CEPT1,
ZFP42, SPECC1L, ATP6V1G1, RAPGEF6, HLTF, SLX4IP, GOLT1B, TMEM14C, HERC1, TMEM25, MRPL13, ACTR2, DAAM1, MAST1, KDELR3, ZNF398, KRAS, RASD1, MAGEH1, MYCN, PPP4R3B, NET1, JMY, MYB, MTREX,
CCNT1, BACH2, ABCE1, CCT6A, F2R, TMED2, MAP4, RAB3GAP1, PRDM8, MRPL42, STAP1, ARID1A, HECA, CYP20A1, METTL16, PTPRK, EGR1, EIF3A, FBXO34, CAMK2G, UBE2Q2, TENT5C, TAPT1, TAF4, NEK1,
SKP1, CDC42EP3, BAG4, CIRSR, TNFRSF10B, NXNL1, PCMTD2, ADNP, TSNAX, ALCAM, RAD23B, CEP83, RNASEH1, SBK1, TNFAIP3, PLEKHA5, R3HDM1, ANGEL2, ELOVL4, MAT2B, PELI2, GCA, TM9SF2, CPNE3, PREPL,
KLHDC2, S100A10, SLC4A8, RDM1, CACHD1, EEF1E1, IRAK2, C8orf44-SGK3, HS2ST1, ZNF217, PAIP2, GAPVD1, NFATC1, MYO9A, ZMYM2, VCP, RRN3P2, IFT74, ANKRD13A, RB1CC1, F2RL1, CLIC5, RASSF5, USP49, SMU1,
HHEX, MALT1, CCM2, SRP72, CCDC47, PIK3R1, ITGB4, LSM12, SELENOH, GMNN, TAF9B, SGPP1, CD46, CEP135, PTER, MAP4K5, TPP2, DNAJC28, NAA16, HNRNPH1, MRPL50, THRAP3, SEPTIN7, ANKRD12, CD52,
MRPL45, HELQ, TMEM45B, RSF1, SGK3, ZNF880, ADSS2, ALG11, EXOC5, LIN52, GORASP2, FEZ1, SLC35A3, TAOK1, PPP1CC, NCBP2L, SRGN, BLOC1S6, GCC2, LYST, TGFBR2, FXYD7, SLC2A14, KAT6B, SHLD2,
CA12, CR2, PSAT1, ARID5B, PDS5B, CDC14B, CDC14C, HNRNPA3, TAF15, USP38, NR4A2, FBXO42, SNRPN, PCNP, STIM2, SLC33A1, SNRK, ARL15, CKAP2, MOB1B, GATAD2B, BNIP3L, MYO1D, BAHD1, ROCK2,
BTAF1, KDM5A, RORA, CAMLG, GPR155, PPP1R2P1, PCMTD1, ZNF569, NCOR2, AKAP13, RND1, RPAP2, SHISA2, GLS, TMEM167B, EPG5, RYK, PPP4R3A, SNAPIN, SESN3, RAB18, SNX29P2, N4BP2L1, IQGAP1, CSNK1A1,
CHCHD7, CRBN, TTC19, NOTCH1, CTR9, PPP1R12A, DDX6, HDAC4, VCAN, SERINC3, METTL2A, KAT6A, NCMAP, SYNJ1, DPM1, ZNF346, UBE2D3, PRKCA, LRIF1, RSPRY1, TNFSF9, SETBP1, HSP90AA4P, RIF1, EGR2,
NUAK2, CREBRF, VOPP1, KIF2A, PTK2, H2AC4, KMT2A, SLC38A1, CFDP1, SPAG16, IL38, STRBP, N4BP2, STK17B, USP33, LRIG1, MCFD2, SMC3, NDUFAB1, CYB5R4, TRIM37, TRIM52, ABHD18, PIP4P2, SLC35B3,
CHGB, BBS10, SOX4, RNF213, SEPTIN11, RNF216, ZNF791, OSBPL8, OR11G2, MRPS10, SDR16C5, NAMPT, RNF19A, ITGB1, TMEM50A, ATAD1, MAML2, LCOR, ARID4B, CNN3, OGA, RBM39, NFIA, TMED7-TICAM2, BRK1,
TMPRSS13, KLHL2, ARL14EP, DLAT, SF1, ATF1, ALPI, SMAP2, ALKBH5, SDE2, RLF, NFX1, IRF6, HMGCR, SMARCE1, RSU1, NAP1L1, CHURC1, FH, KIF21A, CASD1, ITM2B, IFT38, PPFIBP1, SNN,
THEMIS, NFKBIZ, ULBP2, TUBA4A, KIR3DS1, OSBPL10, MYBL2, DTNBP1, HIPK2, NOMO2, PRPSAP2, ALG5, WAC, PCM1, SPIN1, ACP1, KLF2, ENPP5, ADNP2, RSL24D1, SPATA1, RPL14, PGAM4, SLC71A1, PHF23,
PRKCB, PRPS2, RMND5A, NUCKS1, UBAP2, PLAG1, COMMD8, SIRT1, RAB21, UBA6, H4C3, GALNT1, L3MBTL3, EAPP, NAB1, KCMF1, HUWE1, OFD1, PABPC4, ABCG1, TXLNG, TRAPPC2, USPL1, BRCC3, DENND6A,
AHCTF1, ANK3, ZFP36, TP53RK, F5, ZDHHC5, USP32, ZZZ3, PDIK1L, GRM2, EAF1, NT5C3A, NECTIN3, H2AZ2, CXXC4, PTPN22, ADO, TMED10, CHD7, RAB12, MRPL32, MAPK1, RYBP, UBE2J1, ANKRD10,
RPS6KA3, URI1, ARL13B, ABCD3, UHMK1, ZDHHC20, MTRR, ENSA, PKIA, TMEM41B, ZFAND1, SRPK1, SNX14, RECK, GLUD1, OSER1, MRPL44, G0S2, ACTR6, PTPN12, ZHX3, GGPS1, PGRMC2, MYH10, IBTK,
UCHL5, CPNE1, AGTPBP1, TM4SF1, TCERG1, YWHAG, H2AC8, ERBB3, TDRD1, CITED2, RBBP7, ARHGAP32, SFMBT2, CGGBP1, NDFIP2, ADCY3, NFIL3, DAP, KANSL1L, PSMG1, CTBS, MRFAP1L1, SPRY1, FBXO21, DENND5B,
MGARP, VPS26A, ATP8B2, GON7, MCM7, REV3L, FDFT1, ARAP2, RAI2, H4C6, NARS1, NT5E, HNRNPU, CCSER2, NAE1, TAF1B, LDHB, NSA2, VPS35, CRYZ, MSRB3, DENND10P1, NT5DC1, RAB14, CA5B,
CXCL1, ANKRD55, AKR1C2, SLMAP, ARL8B, LAPTM4B, TSC22D3, PIP4K2A, ZNF507, AP4E1, ZNF830, ARPC5, MTF2, MCM8, SCOC, ERAP1, RPL34, HERPUD2, BPNT1, PPM1D, SWAP70, SUMO3, DCTN4, PPP2R3C, CXCR5,
CLEC2D, SLC39A6, H4C15, KIR2DS2, CAV3, SCAF8, PLEKHF2, CXADR, MPZL3, TSPAN5, DDX47, SPTBN1, SNX4, FAM107B, DCK, NCBP2, RBM12B, YME1L1, CDK5RAP2, HACD2, IKZF5, CAST, PRSS23, HNRNPLL, MED23,
POLE3, FAM216A, MTMR4, UBE2G1, SMAD5, USP8, MYLIP, CD55, CD53, KRCC1, CCDC186, BTG1, AKR1C4, PTH2, SOCS3, MTHFD2, PHAX, MYCBP2, NAA30, ASB3, JAK1, POLR1F, TSC22D2, ERH, MORC4,
TENT4A, ZKSCAN1, TRAF5, FBXO8, NPTN, SEC62, TRIM27, HELZ, DHX40, CHST2, EXTL2, SLC23A1, CMPK1, KIR3DL2, RTRAF, TMEM121, SERINC5, TOMM20, OXR1, RCHY1, DTD2, THAP12, KMT5B, DACT1, DYRK1A,
PRDM1, RNF149, CBX6, AZIN1, UQCR10, TANK, ATP2C1, DOCK8, CTNNB1, AMY1A, MFF, ZNF274, CPT1B, GP1BB, SATB1, RECQL, PSMA4, DUSP2, CCDC126, CD164, NSRP1, TUFT1, ACTN1, LCLAT1, ARMCX2,
GRAMD1C, SMAGP, EIF4A2, GPN1, UGDH, KIR2DL2, ZMAT3, PAQR3, MDM4, FRMD8, SDHAF3, TP53, STXBP3, TOB1, BRD10, ZCCHC12, ANAPC16, EIF5A2, RICTOR, PHF20L1, RNF114, G3BP1, UBE3C, SBDS, FAM162A,
CSNK1G3, SMNDC1, PAK2, PRMT9, MRFAP1, FOXJ3, TRAPPC10, BNIP3, TRIP12, ARFIP1, XIAP, CAMSAP1, CXCL2, INTS6, PPIG, BIRC2, RPL37, RAB37, CSTF2T, ZNF878, VHL, H4C16, RCN2, GPN2, AMN1,
AHR, IQCN, AMY1C, NSL1, GNG2, ZMYM4, GADD45A, RAB10, PTGS2, TCF7, CAMTA1, PGAM1, NPEPPS, TCFL5, SUZ12, TMEM158, FAM76B, LPIN1, ARID4A, PPIF, PPP3CA, BCKDHB, BMP6, CD2AP, MATR3,
GK5, MBNL1, FBXW7, ZXDB, PQBP1, RANBP6, FBXL17, PHF14, LRRC37B, DEK, UTP3, UBE2N, FAM8A1, PER2, FGF9, OLIG2, MNDA, H3C15, NUCB2, CD28, LIAS, TIRAP, HAUS2, COBLL1, NFXL1,
KIR2DL5A, REEP5, CDC14A, SPOPL, RC3H2, IL18R1, ASF1A, TGFBR3, RPS18, HSD17B7, LYSMD1, KCTD20, DNAJB14, CPD, INO80D, ANKRD17, CNIH4, SNRNP48, CAPRIN1, MTRFR, SPIC, FASTKD5, FBLN5, ZCCHC18, HPD,
MIX23, CRADD, RAB5A, SNX29, GPR75-ASB3, ELAVL1, AKAP11, NRCAM, ELOVL5, SMARCA2, DEPDC7, RGS2, STAG1, RAVER1, IRGQ, TSPAN9, H4C1, SAP30L, SLFN5, TCF12, NCOA3, FOS, PRKAG2, EEF1A2, H1-3,
NMD3, CEBPZ, TVP23B, ASB1, LAIR2, DOCK9, PCNA, SYNCRIP, CIB2, ST6GAL1, H1-2, NXPE3, PELI1, H3C14, CMTR2, NCOA4, APBA2, MARCHF7, AGGF1, POC1B, FKBP1C, BCCIP, RPAP3, OXNAD1, NUP54,
TOX4, USP9X, SPAST, TPRG1L, F11R, MARCHF6, CLNS1A, EXOSC6, LNX2, REPS1, CDS1, EPRS1, CDC37L1, HECW2, EID3, ATG14, CASP8, LRCH3, LEMD3, USP1, LAIR1, CRLF3, IPCEF1, YAP1, MRPS28,
ADGRG6, CCND2, NIN, NRXN2, STAG2, R3HCC1L, UBA5, PAPOLA, CCP110, SORL1, WIPF1, ZMYM5, FYB1, MIS12, ANKHD1, BCLAF3, PDCD4, OVGP1, CSDE1, MAP3K7CL, AMY1B, TMEM106C, MECOM, RUNDC3B, POLR2J3,
FAM117B, RETREG1, NIBAN1, ELP2, EID2B, VAMP4, POGLUT1, STARD3NL, DMAC2L, SYNJ2, HJV, DAZAP2, CCNB1IP1, RIOX2, CD69, LRRC37A, GEMIN2, VAPA, ZDHHC11, RDH10, TCEAL8, PCGF6, HPSE, NR2C1, TTPAL,
BMI1, PIP4K2B, TMEM44, HACD4, SEPHS2, ARHGAP25, ZC3H14, IFT25, FOXP1, TLK1, SLC25A51, TRAPPC8, MYH9, TERF2, FZD3, IL19, RNF144A, ABCB10, ZRANB2, SELENOF, USP48, GPR180, PIGC, PCF11, PRR15L,
ZFR, CDC7, PABIR2, SERINC1, BIRC8, CDC50B, NCK1, APAF1, PRKRA, H4C9, SPINK2, FHL1, ALDH5A1, ZDHHC13, WDR82, PDP1, GMFG, CCDC91, TNFRSF10D, ABI1, CCNY, ZNF318, HSD17B11, CCNI, ALPG,
CLASP1, MAP1LC3B2, H2BC13, PCBD2, FCMR, TATDN1, SF3A1, VMA21, PPBP, ZBTB43, METTL9, DYRK2, PDE7A, NUP98, UAP1, PLCL1, PHF21A, HIVEP2, EID2, SACM1L, DUSP4, THBS1, TAF5L, SETD3, RAPGEF1,
CFAP47, CALM2, PLEKHH3, GOLGA7, FAM13B, SEC24B, ASXL2, ZNF286A, DSG1, PAN3, SLC17A7, MEX3C, BCL11A, RPS6KA5, PDCD10, PNPLA8, RAP1B, KIR2DS5, PPA2, GLUD2, BSPRY, IQCC, PFKFB2, IMPA1, CA6,
IST1, SAR1A, KIF12, SLC16A10, UGCG, TVP23C-CDRT4, PTGES3, AMD1, HES6, PCSK5, PDS5A, SLC7A1, NOP58, LEPROTL1, PURA, SPTY2D1, WTAP, HSPA4, RBM22, AKIRIN1, SSB, DNAJB1, GKAP1, USO1, NMI,
PAG1, PTBP2, USP6, KHDRBS1, GCLC, MAGT1, IER3IP1, MINPP1, CYTIP, SMIM12, CAPN7, ZCCHC7, USP13, FAM117A, SOD2, TENT4B, NDUFB5, PIM1, WNK1, EEF2, ITM2A, CHAMP1, PPP2CA, VBP1, RASGRP1,
NR1D2, SOX8, RGMB, PIK3CA, PIK3C2A, LBH, VPS50, PPP2R5E, MED1, DENR, TCEA3, PTGES, ATRX

Gene list: Genes Down-Regulated In HDACi-106 Treated PBMCs From Friedreich Ataxia Carriers Vs Controls GSE30933
Study: GSE30933
